Organism: Homo sapiens
Source: Harmonizome dataset LINCS L1000 CMAP Chemical Perturbation Consensus Signatures
Set type: small molecule perturbation
Association: gene-small molecule associations by differential expression of gene following small molecule perturbation
Measurement: gene expression by L1000 assay

Increased expression (258):
FSD1, NOTCH1, LYN, MNAT1, TCTN1, POLE2, EFHC2, IQGAP2, DOK4, PSMF1, CD160, SLF2, NPAS3, SQOR, MAST2, TRPV1, NUSAP1, TGS1, EDN3, RAB22A, MCM4, TOX, NTS, ATP2B3, HAPLN1,
ELOVL5, PGAP4, MCM6, BTN1A1, KIR2DL4, CNTNAP1, ALDH1A1, DLGAP2, GNAO1, PCNA, CYP2C18, RRP8, SMAD7, PRSS12, CHP1, IL2RB, LDB1, SIM1, PTPN3, SLC13A3, PTGER2, PZP, DNAJB6, TSPAN5, COLEC11,
PPM1H, NELL1, KIR2DL1, GOSR2, ABCB1, EYA2, SLC5A4, PRSS3, GBX1, KLRD1, TYMS, SLC35D2, ARFGEF1, STXBP6, GAD2, MMP26, SPP1, ACSL5, RGS4, MCTP2, HAT1, HELLS, IFNG, HSPA12A, PRPH2,
HOXB7, FOXA2, PTGDR, LGR5, ADAMTS3, LAPTM4B, EDDM3A, RIMBP2, SLIT1, CD8B, KIR3DL1, MRPL49, OVGP1, KLRK1, LRRC17, CEP192, OTUB1, ATP12A, BDNF, PLBD1, EGFL7, PGAM1, MEOX2, AMFR, EFR3A,
FAIM2, BICC1, PDZD8, GCC2, THSD4, KDELR3, RAPGEFL1, ATP1B3, ERG, SESN1, ITGAL, CCL20, EPS15, APOE, MME, PRIM1, CPM, ENTPD5, UXS1, ZBBX, TRIM10, TSNAXIP1, RAB33A, VPS16, DNAI4,
SPINT3, DNAI7, ERGIC2, GINS1, ATP9A, STRA6, KIR3DL3, CPED1, LPAR1, CCL4, LRRC20, SERPINB4, NSFL1C, CHRNB3, HOXB5, RBM7, BCL2A1, GPR52, SHOX, KCNJ2, ELAPOR1, COL11A2, TM9SF3, A1CF, HEY1,
DNAI2, CRISP1, RBBP7, SPAG11B, FEN1, HGF, GJB1, ITM2B, FUT2, PSG7, IDS, EXT2, NR2E1, COL21A1, PRKCQ, S100A11, RPL13P5, AGPAT2, RGS1, NALF1, ENC1, HS3ST2, STT3A, SLC26A2, SNAP23,
NASP, GATA2, BTNL3, ANPEP, IL33R, HOXA10, BAALC, PDZD7, BBOF1, IMPA1, ARHGAP26, SYNGR1, ASCL3, ADAMDEC1, MAK16, SPDEF, GNAI1, CLDN10, TWIST1, QPRT, KLK14, DLG1, OVOL2, PDIA2, MEG3,
WRN, GLB1, NCR2, FAM163A, COPZ2, ZNF423, DRD5, FLRT1, CD83, POGLUT2, RBKS, ZWINT, HPF1, AMOT, CD320, TUBG1, DNAJC22, HIVEP3, GINS2, YTHDF1, BTBD1, CNR2, SYN3, PXMP4, DHFR,
TNFSF13B, SCGB2A1, LIMS1, CTSB, TTLL5, TNFSF4, NLRP2, CD34, POM121L2, SOX17, LUZP4, SCN3A, FKBP1A, ABCD3, TXNRD1, QTMAN, MYOM2, ISL1, ADGRL2, BTG2, SLC26A10P, TNF, PPM1A, SKP1, KCNA2,
OAT, PSMD1, POLA1, GZMB, ARHGAP33, CUL3, ARHGAP25, REXO2

Decreased expression (275):
ADI1, LSM5, CREB1, ATP5ME, SNCA, AKR7A2, POLI, TRAPPC3, GRK4, KDM4D, KPNA5, MINDY2, ERBB4, NELFA, FAM13A, DNMT3A, DDX25, MAPKAPK3, MEF2C, THBD, AFAP1, CXCL11, REXO5, RUBCN, CHTOP,
SNAPC3, USP34, UBFD1, GTF3C4, SLC25A6, WASF1, TNFRSF11A, GRIK1, MAP3K1, KIDINS220, ZC3H14, HLA-G, ZNF711, OXA1L, RASA4, TTC39A, NXPE3, HACD3, MCTP1, AKR7A3, ZFPM2, MXI1, KLF6, HSD17B1, KBTBD11,
NHLH2, ETV7, CD180, PCF11, RAMP3, PPM1E, SUMO3, FBXL5, NEUROD1, HAUS6, AVL9, TAP1, CYTH4, FST, TIMP3, SLC8B1, H3-3B, TCP11, BACE2, EPHB1, TRAF3IP3, ADAM2, ARHGEF10, CSNK1G1, PNPO,
CEP68, CAST, CSF2RA, PACS2, SH3YL1, RLN2, RFX7, VEZF1, RBM47, TDRD7, GNL2, DKFZP586I1420, PPL, RPH3AL, ASPHD1, APBB1IP, FER, CLOCK, PRPS1L1, RAD54L2, RPGRIP1, OBSL1, DEPP1, SLITRK5, ZNF155,
RPS4Y1, ABCC8, RABEP1, OR7C1, MAP1B, KANSL3, NSUN6, KCND2, UBA5, HLA-C, WASF3, RAD51C, ZNF34, MILR1, CHN1, TANC2, RFC5, PRMT8, CACNB2, CSF1R, AXIN1, UCN, OTOF, HCN2, TSPYL4,
MAP7, MAEA, RTN4, ZMYM6, BTN3A3, CSNK1G3, HNRNPH3, ZKSCAN4, DOCK3, ADPRM, HLA-F, DLX4, KRI1, HEATR6, RBPJ, METTL3, MYLK, FBXO41, MAP7D3, SAMHD1, PRMT7, DMRT1, GID4, RNF128, MCUB,
CPE, HSPA4L, FAM193A, CCR2, KCTD12, CLU, SIRT3, USP7, SMAD3, ARHGAP12, APEX1, ITGA7, MLLT10, E2F2, CYTH2, TTC4, AFDN-DT, LCN1, LIMS2, AK2, TBX1, CDC14A, CCDC181, ZDHHC3, EIPR1,
RREB1, TUBGCP4, RNF19A, SASH1, AUP1, MICA, ZHX2, GNG7, CYFIP1, DPP8, SLC12A7, GPM6A, POU6F2, CRTC3, GLUL, ITSN1, UTP18, C22orf31, IL3RA, ZFP69B, PDE2A, MOCOS, AKAP13, GDAP1, ADARB1,
ZNF273, TESMIN, DCC, SEPTIN4, DGKE, PHF10, KHNYN, YPEL1, NKX2-1, COQ8A, ANKLE2, DTNA, H2BC11, ECSIT, IFIH1, HAUS3, NR2C2, POMZP3, PIP, PTBP2, ANKRD7, GALR1, TFF1, SEPTIN10, ZNF675,
ATP1B4, ADGRG6, ZKSCAN1, OPA3, GBP1, USP4, RADX, THAP9, AOC3, LINS1, GPC5, UPK3B, NOVA1, DNAJC4, MAD1L1, MYT1, DOC2B, ATXN7, MYEF2, SH3BP2, MMRN2, GPX3, PLXDC1, IDI2-AS1, KIAA0040,
MSH3, PPP2R5E, PURA, TIPARP, DCAF7, MBD4, HTR7, MAPK8IP1, PPARGC1A, SENP7, BCL2L11, RNF146, GRAP, BRCA2, PEBP1, CX3CL1, ZNF385D, FLNB, MST1, UGT2B15, DLG2, SPCS1, REEP1, ADARB2, MXD4

Gene set: LIVF001-016
